Organism: Mus musculus
Source: Enrichr library HDSigDB Mouse 2021
Set type: gene signatures collected for Huntington's disease research
Resource: https://www.hdinhd.org/

Genes (49):
Slc16a5, Acot11, Maged2, Dusp22, Fam217b, F3, Pkhd1l1, Gpr34, Slc40a1, Slc38a10, Tpcn2, Kynu, Naaa, Exo1, Plek, Rasgrp3, Tmt1b, Sting1, Ogfrl1, Rgn, Bpifb4, Apoc2l, Pla2g1b, Mindy4, Lilra5,
Capn12, Cd300c, Pold4, Mxra8, Cdc42ep1, Vsig4, Ano9, Mns1, Tmem125, Smim24, Ncf4, Efhc2, Hcls1, Habp2, Tspan12, Folr2, Gbe1, Cd300a, Rbks, Idh3a, Wnt2, Sdsl, Slc12a2, Tead4

Gene set: Down-regulated Genes In HD Vs Control iPSCs After 45 D Of Differentiation E-MTAB-5964
Study: E-MTAB-5964
